Organism: Homo sapiens
Source: Harmonizome dataset LINCS L1000 CMAP Signatures of Differentially Expressed Genes for Small Molecules
Set type: small molecule perturbation
Association: gene-small molecule associations by differential expression of gene following small molecule perturbation
Measurement: gene expression by L1000 assay

Increased expression (29):
- 1060P11.3
- ASNS (asparagine synthetase (glutamine-hydrolyzing))
- ATF3 (activating transcription factor 3)
- BPHL (biphenyl hydrolase like)
- CAV2 (caveolin 2)
- CEP57 (centrosomal protein 57)
- COL1A2 (collagen type I alpha 2 chain)
- CXCL13 (C-X-C motif chemokine ligand 13)
- DLD (dihydrolipoamide dehydrogenase)
- EIF1AX (eukaryotic translation initiation factor 1A X-linked)
- IL2RG (interleukin 2 receptor subunit gamma)
- KLF4 (KLF transcription factor 4)
- LUM (lumican)
- MKNK1 (MAPK interacting serine/threonine kinase 1)
- NARF (nuclear prelamin A recognition factor)
- PAPSS2 (3'-phosphoadenosine 5'-phosphosulfate synthase 2)
- PEG10 (paternally expressed 10)
- PLXNA1 (plexin A1)
- RGCC (regulator of cell cycle)
- S100A13 (S100 calcium binding protein A13)
- SGK1 (serum/glucocorticoid regulated kinase 1)
- SLC2A3 (solute carrier family 2 member 3)
- STS (steroid sulfatase)
- SULF1 (sulfatase 1)
- TFRC (transferrin receptor)
- TP63 (tumor protein p63)
- TRIB1 (tribbles pseudokinase 1)
- UBE3C (ubiquitin protein ligase E3C)
- ZNF395 (zinc finger protein 395)

Decreased expression (31):
ABAT, AKR1C3, ANPEP, AURKA, BEX1, CCN2, CCP110, CDH2, CEP170, CLDN3, COPS7A, CTSH, CXCL14, CYBA, DDX3Y, ESR1, FKBP1B, GPX1, GPX3, KDM5D, LAMP5, LRRC17, NRGN, PTX3, RBP1,
RGS4, SFRP1, SPOCK1, SPON1, SRPX, TGFBI

Set: BRD-K70792160_Akt inhibitor X_SW620_6.0_h_24.0_um
